Organism: Homo sapiens
Source: Enrichr library HDSigDB Human 2021
Set type: gene signatures collected for Huntington's disease research
Resource: https://www.hdinhd.org/

Genes (149):
- ABRAXAS2 (abraxas 2, BRISC complex subunit)
- ANKRD50 (ankyrin repeat domain 50)
- ARHGEF11 (Rho guanine nucleotide exchange factor 11)
- ARHGEF5 (Rho guanine nucleotide exchange factor 5)
- ARHGEF7 (Rho guanine nucleotide exchange factor 7)
- ARID1A (AT-rich interaction domain 1A)
- ASAP1 (ArfGAP with SH3 domain, ankyrin repeat and PH domain 1)
- ATF7IP (activating transcription factor 7 interacting protein)
- ATP8B1 (ATPase phospholipid transporting 8B1)
- ATXN1L (ataxin 1 like)
- AXIN2 (axin 2)
- BAHCC1 (BAH domain and coiled-coil containing 1)
- BAZ2A (bromodomain adjacent to zinc finger domain 2A)
- BCOR (BCL6 corepressor)
- BCORL1 (BCL6 corepressor like 1)
- BCR (BCR activator of RhoGEF and GTPase)
- CADM1 (cell adhesion molecule 1)
- CASP3 (caspase 3)
- CCDC141 (coiled-coil domain containing 141)
- CCDC85C (coiled-coil domain containing 85C)
- CEP135 (centrosomal protein 135)
- CEP164 (centrosomal protein 164)
- CLCN6 (Cl-/H+ antiporter 6)
- CNKSR3 (CNKSR family member 3)
- CPEB4 (cytoplasmic polyadenylation element binding protein 4)
- CPNE1 (copine 1)
- CRTC3 (CREB regulated transcription coactivator 3)
- CYP3A43 (cytochrome P450 family 3 subfamily A member 43)
- CYP3A5 (cytochrome P450 family 3 subfamily A member 5)
- DCAF7 (DDB1 and CUL4 associated factor 7)
- DEPDC5 (DEP domain containing 5, GATOR1 subcomplex subunit)
- DLC1 (DLC1 Rho GTPase activating protein)
- DNMT1 (DNA methyltransferase 1)
- DNMT3A (DNA methyltransferase 3 alpha)
- DYRK1A (dual specificity tyrosine phosphorylation regulated kinase 1A)
- DYRK2 (dual specificity tyrosine phosphorylation regulated kinase 2)
- EFNB1 (ephrin B1)
- EPN2 (epsin 2)
- EVI5L (ecotropic viral integration site 5 like)
- EXOC6B (exocyst complex component 6B)
- FAM13B (family with sequence similarity 13 member B)
- FAM149A (family with sequence similarity 149 member A)
- FAM168A (family with sequence similarity 168 member A)
- FGD4 (FYVE, RhoGEF and PH domain containing 4)
- FGFR2 (fibroblast growth factor receptor 2)
- FYCO1 (FYVE and coiled-coil domain autophagy adaptor 1)
- FZD1 (frizzled class receptor 1)
- FZD7 (frizzled class receptor 7)
- GALC (galactosylceramidase)
- GCLC (glutamate-cysteine ligase catalytic subunit)
- GIT1 (GIT ArfGAP 1)
- GPATCH8 (G-patch domain containing 8)
- HCFC1 (host cell factor C1)
- HNRNPUL1 (heterogeneous nuclear ribonucleoprotein U like 1)
- IL22RA1 (interleukin 22 receptor subunit alpha 1)
- IQSEC1 (IQ motif and Sec7 domain ArfGEF 1)
- ITGB5 (integrin subunit beta 5)
- ITSN1 (intersectin 1)
- JUP (junction plakoglobin)
- KDM2B (lysine demethylase 2B)
- KIF1C (kinesin family member 1C)
- LDLRAP1 (low density lipoprotein receptor adaptor protein 1)
- LIPA (lipase A, lysosomal acid type)
- LSM11 (LSM11, U7 small nuclear RNA associated)
- MAGI1 (membrane associated guanylate kinase, WW and PDZ domain containing 1)
- MAML1 (mastermind like transcriptional coactivator 1)
- MAN2A2 (mannosidase alpha class 2A member 2)
- MAP3K4 (mitogen-activated protein kinase kinase kinase 4)
- MAPK15 (mitogen-activated protein kinase 15)
- MED12 (mediator complex subunit 12)
- MED23 (mediator complex subunit 23)
- MINK1 (misshapen like kinase 1)
- MTURN (maturin, neural progenitor differentiation regulator homolog)
- MYO9B (myosin IXB)
- NACC2 (NACC family member 2)
- NCBP3 (nuclear cap binding subunit 3)
- NDST1 (N-deacetylase and N-sulfotransferase 1)
- NEO1 (neogenin 1)
- NFATC1 (nuclear factor of activated T cells 1)
- NID2 (nidogen 2)
- NOTCH2 (notch receptor 2)
- NR5A2 (nuclear receptor subfamily 5 group A member 2)
- NUAK1 (NUAK family kinase 1)
- NUMA1 (nuclear mitotic apparatus protein 1)
- OR1E1 (olfactory receptor family 1 subfamily E member 1)
- OR1E3 (olfactory receptor family 1 subfamily E member 3 (gene/pseudogene))
- PALD1 (phosphatase domain containing paladin 1)
- PDGFC (platelet derived growth factor C)
- PHF2 (PHD finger protein 2)
- PIP5K1C (phosphatidylinositol-4-phosphate 5-kinase type 1 gamma)
- PKN1 (protein kinase N1)
- PLCB3 (phospholipase C beta 3)
- PLXNA2 (plexin A2)
- PLXNB2 (plexin B2)
- PRDM10 (PR/SET domain 10)
- PRKCI (protein kinase C iota)
- PRKD2 (protein kinase D2)
- PRUNE1 (prune exopolyphosphatase 1)
- PTPN21 (protein tyrosine phosphatase non-receptor type 21)
- PTPRD (protein tyrosine phosphatase receptor type D)
- PTPRF (protein tyrosine phosphatase receptor type F)
- PTPRJ (protein tyrosine phosphatase receptor type J)
- RABEP1 (rabaptin, RAB GTPase binding effector protein 1)
- RAF1 (Raf-1 proto-oncogene, serine/threonine kinase)
- RFFL (ring finger and FYVE like domain containing E3 ubiquitin protein ligase)
- RIN3 (Ras and Rab interactor 3)
- RNF43 (ring finger protein 43)
- RUBCN (rubicon autophagy regulator)
- S1PR1 (sphingosine-1-phosphate receptor 1)
- S1PR2 (sphingosine-1-phosphate receptor 2)
- SERINC5 (serine incorporator 5)
- SGPL1 (sphingosine-1-phosphate lyase 1)
- SH3BP5 (SH3 domain binding protein 5)
- SIPA1L1 (signal induced proliferation associated 1 like 1)
- SLC30A1 (solute carrier family 30 member 1)
- SMARCC2 (SWI/SNF related BAF chromatin remodeling complex subunit C2)
- SMC3 (structural maintenance of chromosomes 3)
- SORT1 (sortilin 1)
- SPECC1L (sperm antigen with calponin homology and coiled-coil domains 1 like)
- SPRED2 (sprouty related EVH1 domain containing 2)
- SPRTN (SprT-like N-terminal domain)
- SRGAP2 (SLIT-ROBO Rho GTPase activating protein 2)
- SSH1 (slingshot protein phosphatase 1)
- ST6GAL1 (ST6 beta-galactoside alpha-2,6-sialyltransferase 1)
- STOM (stomatin)
- SVIL (supervillin)
- TAB2 (TGF-beta activated kinase 1 (MAP3K7) binding protein 2)
- TAOK3 (TAO kinase 3)
- TBC1D9B (TBC1 domain family member 9B)
- TBX3 (T-box transcription factor 3)
- TFCP2L1 (transcription factor CP2 like 1)
- THRAP3 (thyroid hormone receptor associated protein 3)
- TMEM170A (transmembrane protein 170A)
- TNFAIP2 (TNF alpha induced protein 2)
- TNFRSF14 (TNF receptor superfamily member 14)
- TNPO2 (transportin 2)
- TOP3A (DNA topoisomerase III alpha)
- VEGFD (vascular endothelial growth factor D)
- WDR6 (WD repeat domain 6)
- WDR91 (WD repeat domain 91)
- ZBTB39 (zinc finger and BTB domain containing 39)
- ZC3HAV1 (zinc finger CCCH-type containing, antiviral 1)
- ZFYVE26 (zinc finger FYVE-type containing 26)
- ZMYM4 (zinc finger MYM-type containing 4)
- ZNF385A (zinc finger protein 385A)
- ZNF516 (zinc finger protein 516)
- ZNF710 (zinc finger protein 710)
- ZNF740 (zinc finger protein 740)
- ZNRF2 (zinc and ring finger 2)

Set: Liver RNA M7 Module (Black) PMID26900923
Study: PMID:26900923
